Gene set: BRD-K12343256_trametinib_HA1E_24_h_3.33_um
Species: Homo sapiens
Database: Harmonizome dataset LINCS L1000 CMAP Signatures of Differentially Expressed Genes for Small Molecules
Set type: small molecule perturbation
Association: gene-small molecule associations by differential expression of gene following small molecule perturbation
Measurement: gene expression by L1000 assay

Increased expression (53):
1060P11.3, ACKR3, ARID5B, ASS1, BAMBI, CADM1, CD24, CD9, CDKN2A, CELF2, CFLAR, CLU, CRYAB, CSRP2, DDIT4, EMX2, EPHX1, EZR, FGFR3, GOLT1B, GPC1, GRAMD2B, GREM1, HERC6, HOMER2,
HOXD1, ICAM1, IFI27, IFI44L, IFI6, IFIH1, IRF7, IRF9, ITM2C, KRT14, KRT5, LAMP3, MATN2, MFAP5, MLF1, MTSS1, MUC1, MX1, NMU, NUPR1, RELB, SLC39A8, STAT1, STXBP1, TFAP2A,
TSC22D3, VTCN1, WFDC2

Decreased expression (32):
- ANGPT1 (angiopoietin 1)
- BID (BH3 interacting domain death agonist)
- CCND1 (cyclin D1)
- DCBLD2 (discoidin, CUB and LCCL domain containing 2)
- DKK1 (dickkopf Wnt signaling pathway inhibitor 1)
- DUSP2 (dual specificity phosphatase 2)
- EGR1 (early growth response 1)
- ELOVL6 (ELOVL fatty acid elongase 6)
- ENPP1 (ectonucleotide pyrophosphatase/phosphodiesterase 1)
- FOSL1 (FOS like 1, AP-1 transcription factor subunit)
- G0S2 (G0/G1 switch 2)
- GLRX (glutaredoxin)
- IFRD2 (interferon related developmental regulator 2)
- IL13RA2 (interleukin 13 receptor subunit alpha 2)
- LDB2 (LIM domain binding 2)
- LRRC17 (leucine rich repeat containing 17)
- MAPK13 (mitogen-activated protein kinase 13)
- MYBL1 (MYB proto-oncogene like 1)
- NETO2 (neuropilin and tolloid like 2)
- PHLDA1 (pleckstrin homology like domain family A member 1)
- RRS1 (regulator of ribosome synthesis 1)
- SCML1 (Scm polycomb group protein like 1)
- SH3BP5 (SH3 domain binding protein 5)
- SMAGP (small cell adhesion glycoprotein)
- SPINK2 (serine peptidase inhibitor Kazal type 2)
- STC1 (stanniocalcin 1)
- STX1A (syntaxin 1A)
- TGFBR2 (transforming growth factor beta receptor 2)
- TLR4 (toll like receptor 4)
- TM4SF1 (transmembrane 4 L six family member 1)
- TSPAN8 (tetraspanin 8)
- ZNF83 (zinc finger protein 83)
